Organism: Homo sapiens
Source: Harmonizome dataset LINCS L1000 CMAP Signatures of Differentially Expressed Genes for Small Molecules
Set type: small molecule perturbation
Association: gene-small molecule associations by differential expression of gene following small molecule perturbation
Measurement: gene expression by L1000 assay

Increased expression (200):
1060P11.3, A2M, ABCG1, ACOT7, ADCY9, ADGRF5, AKR1B10, ALDOC, ALOX5, ANKRD36B, ANKRD46, AQP1, ARL4C, ATF3, ATP1B1, AVPI1, AZGP1, BAMBI, BLNK, BLVRB, BPHL, BTG2, C1QA, C1QB, CA1,
CA2, CACNA2D2, CALM1, CAMK2N1, CCND3, CD14, CD24, CD9, CDC50B, CDH1, CDKN1A, CFD, CHGB, CHI3L1, CHI3L2, CHST15, CKB, CLPTM1, CPE, CPM, CRABP1, CSTA, CX3CR1, CYB5R1, CYBB,
DKFZP586I1420, DMXL2, DNAJB1, DNAJC12, DUSP5, DUSP6, EDNRA, EDNRB, ENPEP, EPAS1, EPHX1, EZR, FRY, FRZB, GAL, GCLC, GLRX, GM2A, GMCL1, GRK5, GRN, GSDMB, H1-2, H2AC6, H2BC5,
HBB, HERC5, HEY1, HGF, HHEX, HLA-DQA1, HPCAL1, HPGD, IFI30, IFI44L, IFI6, IFIT1, IFNGR1, IFT27, IGFBP2, IGKC, IGL, IGSF6, IL10RA, INA, INSR, ISG15, ITM2A, ITM2C, JAG1,
KCTD12, KIAA0040, KIF5C, LAMP3, LCK, LGALS3, LOC100272216, MAGEB2, MAN1A1, MAOB, MARCHF2, MKNK1, MMP9, MX1, NCF2, NDRG4, NEBL, NELL2, NPIPB3, NPL, NPTX2, NQO2, NSUN5P1, NTS, OLFM1,
PBXIP1, PCDH9, PCSK1, PCSK1N, PEG10, PELI1, PFKM, PIK3CA, PIK3R3, PLA2G15, PLD3, PON3, PRDX2, PRKAR2B, PSPH, RAB11FIP1, RAP1GAP, RAPGEF5, RCAN2, REEP1, RGCC, RGS2, RIMS3, RNASE6, ROGDI,
RPS6KA1, RSAD2, RTN1, RUBCNL, S100A14, S100A8, S100A9, SAT1, SCG2, SCGB1D2, SCPEP1, SELENOP, SERPINB9, SERPINI1, SEZ6L2, SLC6A8, SNAP29, SNN, SPARCL1, SPIB, SRD5A1, STAR, STAT1, STX1A, SULT1A1,
TGFB1, THBD, TKTL1, TMEM176B, TMEM35A, TNFRSF21, TNFSF10, TPD52, TPD52L1, TRD, TRDV3, TRIB2, TSPAN13, TSPAN7, TUBB2A, TUBB2B, TYROBP, USP18, VAMP1, VSIG4, VSNL1, WFDC1, ZDHHC11, ZFP36, ZNF331

Decreased expression (191):
PDLIM1, FOSL1, ANP32B, EPN2, MARCKS, CDH2, CELF2, BEX1, GBE1, ECPAS, CXCL8, OXTR, EIF5A, COL4A2, RPL37A, MEIS1, DEK, VCAN, CDK2AP1, MICALL1, JMJD6, TNFAIP2, DKK1, PSMB8, TM4SF1,
SHCBP1, COL5A2, SCRN1, ANXA1, SMAD3, IFITM2, MYLK, USP1, FERMT2, HNRNPA2B1, PRSS23, DRAM1, CXCL1, PDIA3, KRT18, SRSF2, DYNLRB1, GREM1, MGST2, ANXA3, INPP4B, SLC43A3, THBS1, GAD1, CCL2,
GLIPR1, UBE2E1, MOK, PFKP, RPL27A, LASP1, TGFB1I1, BST2, SRSF5, TYMS, SFRP1, ADH5, RPL38, RBPMS, ALDH1A3, FHL2, BHLHE40, KPNB1, ZBTB38, ABCC4, ZMYND11, PDGFC, SEMA3C, RCN1, SUV39H1,
SEPTIN11, MYOF, HMGB2, LOX, MAFF, CALD1, SNRPB, IL6ST, CBR3, KLK11, CAVIN1, HOXB2, ITGB3, HOXB6, TNS3, EMP3, MCM5, LMNB1, RIPK2, DSG2, PCLAF, UBE2C, PGM1, SLC35F2, SALL1,
SERPINE1, ATP6V0E1, ACOT9, BASP1, HS3ST3A1, SPOCK1, PLOD2, FBN1, CKAP4, HNRNPDL, HNRNPH1, SORBS3, ACTN1, ITGB5, LAMC1, ANXA5, GOLGA8A, EIF4B, RPL14, CNN1, ALCAM, YWHAE, NUP85, APOBEC3B, PSMA4,
S100A2, NRIP1, SRSF1, MLLT11, EMX2, TPM1, ADAM12, NSD2, CXCL5, TLCD3A, SORD, TYRP1, PDGFA, CCND1, EFEMP2, STAT6, XBP1, RPS11, KEAP1, NNMT, DEFB1, CD59, SLC39A4, SYNCRIP, NBN,
IRS2, DLC1, S100A11, EGF, ARHGEF2, ADAMTS1, LAPTM4B, AK4, MTMR2, KIF20A, DCTD, DDX3Y, TP53, RAD23B, MET, NUP62, DOCK10, AURKA, PTX3, NFKBIA, FNDC3B, SLC7A1, IRAK1, PDLIM4, COL18A1,
TRIP6, TOP2B, P4HTM, SNRPE, SLC16A3, SRSF7, ERBB2, EIF1AY, CCNB2, SMS, MMP3, MBNL1, LOXL1, HNRNPD, PAX8, PLK1

Gene set: BRD-K12867552_THM-I-94_HA1E_24.0_h_10.0_um
